LIPT1
Homo sapiens, Harmonizome dataset LINCS L1000 CMAP CRISPR Knockout Consensus Signatures

lipoyltransferase 1. The process of transferring lipoic acid to proteins is a two-step process. The first step is the activation of lipoic acid by lipoate-activating enzyme to form lipoyl-AMP. For the second step, the protein encoded by this gene transfers the lipoyl moiety to apoproteins. Alternative splicing results in multiple transcript variants. A related pseudogene has been identified on chromosome 13. Read-through transcription also exists between this gene and the neighboring downstream mitochondrial ribosomal protein L30 (MRPL30) gene. [provided by RefSeq, Mar 2011] (NCBI Entrez Gene Database, 51601)

Link: https://ncbi.nlm.nih.gov/gene/51601
Set type: gene perturbation
Association: gene-gene associations by differential expression of gene A following perturbation of gene B
Measurement: gene expression by L1000 assay

Increased expression (250):
GNAS, PROM1, GPX3, IGFBP5, CHRDL1, LCP1, GAS1, SGCE, PCNA, MGP, NRCAM, SORBS1, SRPX, ITM2A, PLAAT3, PNMA2, FHL1, TIMP3, TNC, CSRP2, THBS4, PPP1R1A, TUBB2B, PEG10, SNAP25,
L1CAM, BHLHE41, CX3CR1, DHDDS, PLIN1, IFI44L, PDLIM3, ASPN, ADGRG2, HSPA1A, TIMP4, ASS1, SLC5A6, C3, EFHD1, CRYAB, ADIPOQ, LAMB1, DYNLL1, CADM1, RB1, APOD, PNMA8A, CHI3L2, RBPMS,
KCNJ16, INA, CPE, GALNT14, OLFML3, MFAP5, ZW10, RCBTB2, TBC1D16, LGALS3BP, COLEC12, YTHDF1, SMYD3, CYP1B1, VTCN1, CHGB, ARHGAP29, POSTN, CILP, AKR1C2, PDE8B, CD36, C14orf132, ANGPTL2, NID2,
ZIC1, SPARC, PTN, IGF1, LMO2, CITED1, LOXL2, ARMCX1, STC1, ADGRF5, TFPI2, PTGER3, CYBA, SYNM, EHD3, LAMP5, NCAM1, GEM, ADGRL2, RTN2, JAKMIP2, SETBP1, PBX1, G0S2, CD200,
TMSB15A, MPDZ, RGS5, MPPED2, TPCN1, FAM107A, ZNF423, NUDT11, FABP4, MYH11, DES, STON1, HSPB8, RAMP1, ANOS1, STOM, CTPS1, ACTG2, NNMT, RBM34, CIDEC, PLAAT4, BRINP1, THBS2, GYG2,
SLC2A5, IGSF3, ABHD4, PCP4, PCOLCE2, UCHL1, HACD1, LIMCH1, COL15A1, KIF5C, A2M, NEFH, ST18, PLK2, FNBP1, ENPP1, AGAP1, MMD, SLC1A3, PRPF4, EMX2, STARD13, MEN1, NFE2L2, MGLL,
NMNAT2, OLFM1, MN1, PDE4DIP, ELK3, ARHGEF10, MAOB, PRUNE2, CP, DOK5, SAMD4A, KRT7, ENPEP, DKFZP586I1420, TGM2, REEP1, CFB, NPTX2, TMEM47, ATP1A2, SCD, NFKBIE, SMC1A, PIP, PTPRM,
SFRP1, PLCB3, NKX2-2, PER3, LMO3, LHFPL6, MID1, HERC5, TGFB3, EDNRA, ACTA2, NBEA, APOLD1, TTC28, ADH1B, TENT5A, ALDH1A2, GPX7, CBS, TIMM17B, MAB21L1, ELOVL2, GOLGA8A, FAM30A, NEFM,
NOL3, CEBPA, SPINK2, SCD5, FAM110B, PAX6, GMDS, PDGFRB, PTGIS, AMIGO2, CACNA1A, ADCY1, TRPS1, SOX10, ARHGEF6, CYTL1, SRSF7, DCX, ZBTB16, SALL2, ABCG1, GAP43, RPL39L, AMOTL2, TNS1,
GNG11, CTSZ, SLC35G2, TCF7L1, AOC3, ARMCX2, HEY1, BCAT1, PCK1, NELL1, DGKD, SERPINB8, BCHE, MAMLD1, TWIST1, ZNF395, PAM, SYT17, PODXL, VPS37B, NPY, SSPN, GFOD1, SLN, IER5

Decreased expression (248):
CSTA, FGFR3, KRT6A, MAGEA3, SPRR1B, S100A2, LY6D, KRT5, JCHAIN, S100P, CA2, KRT6B, CPA3, S100A12, OLFM4, AQP3, SERPINB5, SPRR1A, PI3, LYZ, KRT16, ALCAM, S100A9, DNAJA3, CALML3,
SERPINA1, RAD23B, CHP1, DCK, ARG1, TLCD3A, KRT14, DSC2, SPINK1, CLCA2, HMGCS2, IL1R2, ETS2, S100A7, KRT1, ARPP19, FXYD3, TMEM45A, CLC, DSG1, SPRR2B, SERPINB4, SERPINB3, EIF1AY, IL7R,
MMP9, DSG3, KRT13, PRR7, CEACAM6, KLF5, APOBEC3A, LEF1, RNASE1, TACSTD2, CEACAM5, TNFSF10, PERP, ACP5, S100A14, KRT15, KLK10, GCH1, GSTA1, C4BPA, CXCL8, MS4A3, FMO5, FCN1, CALML5,
AMMECR1, PDZK1IP1, KRT17, LTB, ST6GALNAC2, H2BC9, SCGB1A1, LGALS4, FERMT1, MCL1, IL7, RAB38, ITK, ANO10, MT1G, PAK1, F2RL1, CCL20, CASP8, AHNAK, PON2, MMP12, ELANE, PPBP, TCN1,
SLC22A4, TFF3, BEX3, UGT2B15, DSC1, GUCY2C, GPR87, IRF6, CSF2RB, EREG, BAZ1A, MAPK6, CYP4B1, SDC1, ZNF750, SORD, ESRP1, FGFR1, ADH1C, MAGEA12, AKR1B10, AQP9, CYP4F3, F12, TMEM14A,
LCN2, LORICRIN, SFN, POF1B, LAPTM4B, PKP1, IGFBP2, ADI1, BIRC3, PAWR, USP15, CCR7, NPL, CDC42, ACSM3, TP63, IL32, IFI30, APOH, STK17A, MARCKSL1, CXCL10, ASNS, ADH5, CD27,
LRRC31, HSPA4L, PHLDA2, COL4A5, H1-2, MNDA, MYO5A, LYPD3, STRN3, RHCG, MAGEA4, RAPGEFL1, GBA1LP, NRGN, H2BC5, LTBP1, KLF6, TSPAN8, CAST, ALB, CPOX, TM4SF1, PSTPIP2, CCDC88C, CALML4,
APOA1, IVL, CXCL9, DSP, SPTSSA, CEACAM8, S100A8, SPRR3, SELENOP, KLK7, NEDD4, SFTPA2, DEFB4A, DEFA4, SCGB2A1, TCF21, CFTR, SLC27A2, TYMP, CLCA1, PIGB, DUOX2, HPRT1, CLCA4, IKBKE,
TPSAB1, CSRP3, APLP2, ARL14, CD52, SULT1B1, NDC1, ERBIN, PF4, CRYM, FCGR3B, ITPRID2, CST6, CST3, RNF187, FSCN1, VTN, NT5DC2, MAP7, TOX3, ATP6V0D1, MARCKS, GCA, MAGEA1, TUBA4A,
PRTN3, EPHB2, HSD11B2, MAPK1, PRSS12, MICAL2, ITPR3, FCER1A, BPI, UGT2B17, MPO, SLC39A8, CCNO, GMPR2, PTPRZ1, EMP3, PDZD8, SFTPD, ATP2B1, NOP10, KCNJ15, CYTIP, SKIC8
